Organism: Homo sapiens
Source: KEA3, kinase perturbations GEO library
Content: genes that change after a single kinase is perturbed (GEO study)

Genes (282):
ACAT2, ACTC1, ADGRE5, AK5, ALDH1A1, ANGPT1, ANP32E, ANTXR1, APOBEC3B, ARHGAP22, ASPM, ATAD2, ATP1B1, AUNIP, AURKA, AURKB, BEX4, BIRC5, BMAL2, BUB1B, CADM1, CAMK2N1, CAPG, CCNA2, CCNB1,
CCNB2, CCND1, CCND3, CCNE2, CD14, CDA, CDC20, CDC45, CDC6, CDCA3, CDCA8, CDH4, CDK1, CDKN3, CENPA, CENPE, CENPF, CENPM, CENPN, CENPU, CEP55, CHST15, CIT, CKAP2, CKB,
CLGN, CNIH3, COL11A1, CPED1, CPNE1, CRIP1, CRIP2, CSPG4, CXCL14, DEPDC1, DIRAS3, DLEU2L, DLGAP5, DNAJC22, DNAJC9, DTL, DUSP10, DUSP4, E2F8, EFHD1, EHD3, ELP5, EMCN, ENPP1, EPHA2,
EPHA3, ERCC6L, ESPL1, EXO1, EXOSC9, EYA2, EZH2, FABP5, FANCI, FEN1, FGF5, FOXF1, FOXL2, FOXM1, GABBR2, GABRA5, GALNT6, GCNT1, GINS1, GINS2, GIPC2, GPC4, GRAMD1C, GRB14, GRP,
GSTM5, GTSE1, GYS1, H3C10, HAPLN1, HAS2, HELLS, HJURP, HMGA2, HMGB3, HMMR, HOXB6, HOXB7, HOXC10, HOXC4, HOXC6, HOXD10, HOXD11, HS3ST3A1, HSPB3, HTR2A, ID1, IL13RA2, IL7R, ITGA3,
ITGA6, JPT1, KCNMB4, KCNS3, KIF11, KIF14, KIF15, KIF18A, KIF18B, KIF20A, KIF20B, KIF23, KIF2C, KIF4A, KIFC1, KRT19, KRT33A, KRT34, KRTAP1-1, LGR5, LIMCH1, LIN7B, LMNB1, LMO7, LPXN,
LRP8, LRRC15, MAB21L1, MACIR, MAD2L1, MAFB, MALL, MAP3K5, MATN2, MCAM, MCM10, MCM5, MEF2C, MELK, MICB, MKI67, MLLT11, MMP1, MMP3, MSX1, MT1M, MT1X, MT2A, MTUS2, MXRA5,
MYBL1, MYCBP, MYO10, MYRIP, NCAPD2, NCAPG, NCAPG2, NCAPH, NDC80, NDNF, NEDD4L, NEK2, NES, NET1, NPR3, NTF3, NUSAP1, OIP5, OXTR, PBK, PCLAF, PDCD1LG2, PDGFC, PDLIM1, PDZK1,
PEG10, PFKFB3, PHLDA1, PIEZO2, PIMREG, PITX2, PLAC8, PLCB4, PLEK2, PODXL, POLE2, POMZP3, PRC1, PRKAR2B, PSG4, PSG7, PSRC1, PTGER2, PTGER3, PTTG1, PTTG3P, RAB11FIP1, RAC2, RACGAP1, RAD51AP1,
RGCC, RIGI, RIPOR2, RNASEH2A, RNF128, RRM2, RRP7A, RUNX3, S100A2, SDC1, SERPINB7, SFRP1, SHCBP1, SHROOM2, SIGLEC15, SKA1, SLC24A3, SLCO2A1, SNAP25, SNCAIP, SOX11, SPAG5, SPC25, SPDL1, SST,
SSX2IP, ST6GALNAC5, STEAP1B, STIL, STMN1, STMN2, SYNDIG1, SYNPO2L, TACC3, TBX3, TCEAL2, THBD, TJP2, TK1, TMEM158, TMEM35A, TMSB15A, TNIK, TOP2A, TPX2, TRIP13, TSPAN13, TTK, UBE2C, UCP2,
WFDC1, WNT5B, ZIC1, ZNF536, ZP3, ZWILCH, ZWINT

Set: LRRK2 DOMINANT NEGATIVE MUTATIONG2019S HETEROZYGOUS HUMAN GSE33298 SAMPLE 1739
